Gene list: LJP009 HA1E 24H-JWE-035-3.33
Species: Homo sapiens
Database: Enrichr library LINCS L1000 Chem Pert
Set type: genes differentially expressed after treatment with a drug or compound
Resource: https://clue.io/

Up-regulated or higher (52):
H2BC12L, GAA, CHGB, MYO6, H3C10, H2BC9, PRPF4, MMP11, FBXO11, GAS1, TUBB2A, HOXB7, TUBB2B, H2AC6, SULT1C2, H2BC6, MAP7, SELENOP, MOAP1, GDF15, H2BC7, VCAN, BCL6, COL4A5, FPGS,
SULF1, CD9, XIST, PCSK1, MAN1C1, H2BC10, ALDH5A1, HOXB5, ADGRG2, SOX4, MTCL1, CHN1, H2BC12, ATP6V0E2, HOXA5, CA2, CHMP1B, TOB1, HOXB6, H2BC5, H1-2, H2BC4, NLRP2, GRIA2, WLS,
SQSTM1, NR4A2

Down-regulated or lower (59):
AK4, AQP1, CA12, CCDC86, CCL2, CCL20, CCL4, CCL8, CD34, CD38, CD69, CD93, COL6A3, CXCL10, CXCL12, DDX60, EMP1, EMP3, ERG, FABP7, GBP1, GIMAP6, GPX3, HMGCS1, IFI44,
IFI44L, IGF1, IGFBP3, IGKV1-5, IGL, ISG15, ITM2A, JCHAIN, KMO, LTF, MAOA, MEF2C, MGLL, MGP, OXSR1, PECAM1, PLA2G2A, PRKCH, PROM1, RASGRP1, RGS5, RHOBTB3, S100A8, S100A9, S100P,
SERPINE2, SFRP1, TF, TFPI, TMEM45A, TRD, TSPAN13, TSPAN7, TYRP1
